Gene list: BRD-K68336408_Tyrphostin AG 1478_A549_6.0_h_56.78_um
Species: Homo sapiens
Database: Harmonizome dataset LINCS L1000 CMAP Signatures of Differentially Expressed Genes for Small Molecules
Set type: small molecule perturbation
Association: gene-small molecule associations by differential expression of gene following small molecule perturbation
Measurement: gene expression by L1000 assay

Increased expression (118):
1060P11.3, AARS1, ACBD3, ALG5, APOD, ARFGAP3, ARHGEF2, ARMCX3, ASNS, ASS1, ATF3, ATF4, AZGP1, BNIP3L, BTG1, CALU, CARS1, CBLB, CCNB1IP1, CCNG2, CCPG1, CD55, CDK2AP2, CDK5RAP3, CDKN1B,
CDKN1C, CEBPG, COL9A3, COPA, CRISPLD2, CTH, CXCL2, DCN, DDIT3, DNAJB2, DNAJB9, DOCK9, DUSP6, EIF2AK3, FBP1, FKBP11, GAB2, GADD45A, GARS1, GFPT1, GLS, GOLGB1, GPX4, GRB10, GUSBP11,
HBP1, HERPUD1, HSPA13, IFRD1, IGFBP2, IGHM, IGKC, IGL, INHBE, KDELR3, KLF2, KLF5, KLHL24, MAGEA3, MAP1LC3B, MTSS1, NANS, NAV2, NDRG1, NFIL3, NUCB2, NUPR1, OPHN1, PCK2, PDCD4,
PDIA5, PHGDH, PKD1P1, PRODH, PRUNE2, PSAT1, PSPH, PTGS2, PYCR1, SARS1, SAT1, SCGB2A2, SCPEP1, SEC22B, SEC31A, SERP1, SFTPB, SHMT2, SLC1A4, SLC25A16, SLC25A36, SLC38A1, SLC38A2, SLC67A1, SLC7A1,
SRD5A1, SRPRB, STC2, TNFRSF17, TPD52, TRIB3, TSC22D3, TXNIP, UFM1, UGT2B28, VEGFA, WARS1, WDR45, WDTC1, WIPI1, XBP1, YARS1, YPEL5

Decreased expression (94):
LSM6 TMEM14A H2AX RRM2 S100A8 C1QA HSPB8 SERPINB9 ADGRG2 GPX3 LYPD1 ARL4C BAMBI RARRES2 FJX1 GMPR SNRPE CCR7 COG7 RPIA C1QB VRK1 CAV2 MEIS2 CXCL5
CCN1 NAV3 RBP1 AKR1B10 GCLC ID1 TRIM14 TIPARP IL1R2 UPK1B CAMK2N1 RRS1 AKR1C1 THBS1 RBM12 HSPA8 MOB1A PLAU CCND1 CD24 ACTN1 COL4A6 LAPTM4B CLU ROBO1
FRZB MLLT11 AMIGO2 CEMIP2 TGFB1 ID3 TRIM16 LMNB1 GALC EIF4E FOSL1 EDN1 RUNX3 DNAJA1 ALDH3A1 BAZ1A HSPA1A PIR EFEMP1 BCHE CDK1 PON2 CYP1B1 LCN2 NQO1
S100A9 NR0B1 CDC25A NOP16 WT1 FLRT2 ID2 CCL8 PFN2 CLTB HES1 AKR1C2 NUP62 KEAP1 CCND3 SORL1 GLIPR1 CCL2 FYB1
